Organism: Homo sapiens
Source: PROGENy, expression response to pathway perturbation

Most responsive genes, best first:
- Up: PHLDA2, DUSP6, DUSP5, PHLDA1, DUSP4, EPHA2, HAS3, FOSL1, BZW1, EGR4, LAMC2, MYO1A, ADORA1, CHRNA10, PNP, SPOCD1, TRIB1, PLEK2, CBARP, MDFI, KCNF1, AEN, PWP2, XRCC3, SPATA2L, SLC45A3, TRH, TUBB4B, HMOX2, ODC1, EXD3, DCAF13, CFL1, GPR75, PTHLH, SH2D5, MYEOV, DSPP, EGR3, TOMM34, TPM3, RELT, GAL, CD160, LIPG, STX1A, USP36, ALOXE3, SLC20A1, SEC14L2, ZNF696, IER2, MMP1, TUBB6, KRT6A, LRRC8E, MAP3K14, YRDC, KLF2, AREG, IDI2, QSOX2, XDH, IER5, QRICH2, LRP8, ABO, FGFBP1, C6orf141, PBOV1, TNFRSF10A, TUBB3, ARID3B, GPRIN1, UPP1, TMEM200A, NIP7, CCND1, CCDC86, CLCF1, GTPBP4, TNFRSF12A, ITPKA, LYAR, ITGA2, MALL, PCDHA2, AMD1, SPRED2, ARPC5L, SPRY4, TUT1, TOP1, GEM, TUBB2A, F2RL1, CORO1C, GJB3, ST3GAL1, ZNF593, STMN3, ACTB, NAB2, CCDC27, CACNG8, RRP1, SOAT2, SMTN, DDX21, NAA15, KLF10, EIF4E, PLAUR, TSPO2, TUBG1, LRRC59, TTMP, ANKRD53, TCOF1, TMT1B, S100A16, ARC, MICAL2, B3GNT3, ITGA6, GALE, SEC14L3, SURF2, SPHK1, AFAP1L1, GNB1L, SPRY2, NALF2, JMJD4, WFDC8, SLCO4A1, FJX1, VCL, POTEKP, TUBA1B, EGR2, POLR1G, UBE2NL, SPATA31C2, SOX14, SFN, PTRH2, HNRNPAB, NF2, DUSP7, THSD4, TAGLN3, TRMT6, BRD9, RIPOR3, CNBD2, HBEGF, NOP2, CTPS1, SNRPB, GRPEL1, SLC29A2, AKIRIN1, CLMP, LYPD5, ASB6, MAP7D3, FGF8, EGR1, ZPR1, FXYD4, IL1RL1, MYH3, TFAP2D, LMX1B, PPRC1, MAPRE1, MAFF, SLC25A19, ANKRD18B, PRSS55, ZYX, CORO1A
- Down: LZTFL1, CRIPT, MCCC1, VAV3, SENP7, POT1, ATG2B, NR1D2, LARP7, GOLPH3L, NHSL3, RABGAP1, SYF2, BBIP1, PCMTD2, MARF1, RETREG3, ATXN3, ETFDH, NBR1, ELF2, CLDN8, ZNF224, RNF146, EAPP, BSDC1, RAB33B, MBTPS1, RBM48, KLHDC2, DYNC2LI1, CCDC28A, EFHC1, WDR19, TMEM59, CEPT1, ZNF75D, RCOR3, ZNF350, N4BP2L2, AJUBA, MMUT, TRIM52, ZNF451, GRAMD1C, C2CD5, ZNF571, FAM200C, CARF, ZSCAN31, PNISR, TTC33, ANAPC16, FOXN3, PEX1, ABHD18, NPNT, SUDS3, GABARAPL1, AUH, CDKN1B, HACE1, CREG1, ZBTB3, C11orf54, HOXC6, ASB8, NNT, USP48, ZNHIT3, ZFP2, CDIPT, IFT80, CCDC6, CEP68, ZBTB44, JRKL, RAB11FIP4, KLHL24, IFT74, FAAH2, TRIM23, BICRAL, MRPS14, RETREG2, ATG14, ZNF302, STX19, SCPEP1, OARD1, KPNA5, ZFYVE26, CEP57, SLC16A4, ENPP5, TMEM260, PIN4, GRHL2, KIF16B, MKRN1, RTN3, TSC1, HADHB, ARID4A, GNPAT, CDKL3, CLN3, RAB5B, MAT2B, KDM3B, CBR4, PBX1, TDRD1, PAPOLG, FBXL4, SGSM3, PIK3IP1, ABCA5, ERCC5, PAIP2B, C11orf71, PNPLA6, HECA, SELENBP1, STX7, KAT6B, EFCAB7, CRYZL1, ZNF133, PPWD1, LDAH, UBE4B, COQ5, AFTPH, ECH1, SLC35A1, C8orf44, MED28, ACTR6, IFT46, CDK19, TBC1D9, HBP1, PRSS16, FMO5, UBXN7, IFT20, NUPR1, NMRK1, ZNF362, UBR2, ZBTB5, ERMAP, CYP4B1, VMA22, FBXO3, RNF38, PIGN, SNX1, MAF1, NCK1, PUS10, MTUS1, WDR48, LAMTOR3, SNX2, SPOP, TMEM139, MIA2, RNF20, PALS1, KIF13A, AKAP9, LYRM9, OSCP1, PRMT2, ZNF436, PEX11A, TMEM254, SAP18, MID1, FUT9, TMEM219, RWDD2A, ZNF345, GSTA4, CATSPERB, SAT2, TRMT1L, YPEL1, USP25, S100PBP, SAMTOR, EIF2AK1, POU2F3, OVOL2, BAZ2B, SPSB2, DMXL1, GABPA, SNX27, TMEM19, ST13, DENND4C, PAN2, ATF2, BRD3, MPHOSPH8, GATAD1, ZNF391, POU2AF3, SPG11, KANSL1L, ATRN, CLK4, PRDX5, SLC35B3, TMEM230, SMARCAL1, STX8, SAYSD1, SLC35A5, COA5, CLASP1, MTERF4, GPX8, PMPCB, RHOV, DHX40, NCOA2, ZSCAN26, FXYD3, PUM1, ZFYVE1, COX15, MGMT, TBC1D8B, ZKSCAN4, SMPDL3A, VPS13C, FOXO3, KIAA0319L, BDH2, OSBPL9, CRBN, PIGP, ARFGEF1, ZNF227, LAMP2, PHKB, LMBRD1, RALBP1, YPEL5, PAPSS1, USP30, FAM234A, TIA1, MTA3, FMR1, FAM149B1, FGFR2, BCL6, FBXO9, ING4, PRRG2, SLC15A2, CREBL2, FOXO6, OMA1, CDC40, KEAP1, ZKSCAN1, CENPC, HSDL2, PPOX, TMEM167B, MAPKAPK5-AS1, TMEM242, TBL1XR1, RB1CC1, HIGD2A, BOLA1, KRT10-AS1, PCYOX1, GOLGB1, CASTOR2, MED20, SCRN3, TBC1D17, PPFIBP2, ZNF606, H2AC6, PTRHD1, DRAM2, METTL14, CMC4, STARD13, DAZAP2, DOCK3, CREBZF, UFL1, TAB2, ZFP30, DNAL4, GNS, TMEM263, FPGT, EXOC1, IK, CALCOCO2, USP21, TNKS, ATP8A1, RBM7, FRAT1, STOX2, VTCN1

Pathway: EGFR